# CPC004 HA1E 24H-digoxin-10.0

Organism: Homo sapiens
Source: Enrichr library LINCS L1000 Chem Pert
Set type: genes differentially expressed after treatment with a drug or compound
Resource: https://clue.io/

Up-regulated or higher (127):
- A4GALT (alpha 1,4-galactosyltransferase (P1PK blood group))
- ADAM22 (ADAM metallopeptidase domain 22)
- ADCYAP1 (adenylate cyclase activating polypeptide 1)
- AGO2 (argonaute RISC catalytic component 2)
- AHCYL2 (adenosylhomocysteinase like 2)
- ANGPT2 (angiopoietin 2)
- ANKRD10 (ankyrin repeat domain 10)
- ANKRD40 (ankyrin repeat domain 40)
- ANXA4 (annexin A4)
- AP2S1 (adaptor related protein complex 2 subunit sigma 1)
- APOC1 (apolipoprotein C1)
- APOO (apolipoprotein O)
- ARG2 (arginase 2)
- ARHGAP28 (Rho GTPase activating protein 28)
- ARHGEF6 (Rac/Cdc42 guanine nucleotide exchange factor 6)
- ARRB2 (arrestin beta 2)
- AURKA (aurora kinase A)
- BAHCC1 (BAH domain and coiled-coil containing 1)
- BCKDK (branched chain keto acid dehydrogenase kinase)
- BCR (BCR activator of RhoGEF and GTPase)
- BDH2 (3-hydroxybutyrate dehydrogenase 2)
- BTN3A3 (butyrophilin subfamily 3 member A3)
- C11orf71 (chromosome 11 open reading frame 71)
- C6orf62 (chromosome 6 open reading frame 62)
- CA14 (carbonic anhydrase 14)
- CASP10 (caspase 10)
- CCDC59 (coiled-coil domain containing 59)
- CD44 (CD44 molecule (IN blood group))
- CD83 (CD83 molecule)
- CD8B (CD8 subunit beta)
- CDH15 (cadherin 15)
- CDH7 (cadherin 7)
- CEP104 (centrosomal protein 104)
- CFH (complement factor H)
- CMC2 (C-X9-C motif containing 2)
- CNTNAP2 (contactin associated protein 2)
- CPLX2 (complexin 2)
- CSNK1A1 (casein kinase 1 alpha 1)
- CTBP1 (C-terminal binding protein 1)
- CTTN (cortactin)
- CYP46A1 (cytochrome P450 family 46 subfamily A member 1)
- DCTD (dCMP deaminase)
- DIPK1A (divergent protein kinase domain 1A)
- DLX2 (distal-less homeobox 2)
- DPM2 (dolichyl-phosphate mannosyltransferase subunit 2, regulatory)
- EED (embryonic ectoderm development)
- EGF (epidermal growth factor)
- ELAC2 (elaC ribonuclease Z 2)
- EPB41L3 (erythrocyte membrane protein band 4.1 like 3)
- ERAP1 (endoplasmic reticulum aminopeptidase 1)
- ERBB3 (erb-b2 receptor tyrosine kinase 3)
- EVL (Enah/Vasp-like)
- FAM234B (family with sequence similarity 234 member B)
- FRY (FRY microtubule binding protein)
- FTSJ3 (FtsJ RNA 2'-O-methyltransferase 3)
- GFAP (glial fibrillary acidic protein)
- GPC1 (glypican 1)
- GPR107 (G protein-coupled receptor 107)
- H2AX (H2A.X variant histone)
- HGD (homogentisate 1,2-dioxygenase)
- HIGD1B (HIG1 hypoxia inducible domain family member 1B)
- HIGD2A (HIG1 hypoxia inducible domain family member 2A)
- HNF4G (hepatocyte nuclear factor 4 gamma)
- IER3IP1 (immediate early response 3 interacting protein 1)
- IFT81 (intraflagellar transport 81)
- IL13RA1 (interleukin 13 receptor subunit alpha 1)
- ITGA2B (integrin subunit alpha 2b)
- KAT6A (lysine acetyltransferase 6A)
- KCNS3 (potassium voltage-gated channel modifier subfamily S member 3)
- LMCD1 (LIM and cysteine rich domains 1)
- LMO4 (LIM domain only 4)
- LONRF3 (LON peptidase N-terminal domain and ring finger 3)
- LOX (lysyl oxidase)
- MAP2K5 (mitogen-activated protein kinase kinase 5)
- MAP3K3 (mitogen-activated protein kinase kinase kinase 3)
- MAP4 (microtubule associated protein 4)
- MAPKBP1 (mitogen-activated protein kinase binding protein 1)
- MATR3 (matrin 3)
- MBNL1 (muscleblind like splicing regulator 1)
- MLNR (motilin receptor)
- MPIG6B (megakaryocyte and platelet inhibitory receptor G6b)
- NABP1 (nucleic acid binding protein 1)
- NARS2 (asparaginyl-tRNA synthetase 2, mitochondrial)
- NPAS1 (neuronal PAS domain protein 1)
- NPM1 (nucleophosmin 1)
- NR4A2 (nuclear receptor subfamily 4 group A member 2)
- NRXN3 (neurexin 3)
- OSGIN1 (oxidative stress induced growth inhibitor 1)
- OTOF (otoferlin)
- PCSK2 (proprotein convertase subtilisin/kexin type 2)
- PHKB (phosphorylase kinase regulatory subunit beta)
- PPP2R3B (protein phosphatase 2 regulatory subunit B''beta)
- PRAMEF11 (PRAME family member 11)
- PRCP (prolylcarboxypeptidase)
- PRKAG2 (protein kinase AMP-activated non-catalytic subunit gamma 2)
- PRPF18 (pre-mRNA processing factor 18)
- PSMD10 (proteasome 26S subunit, non-ATPase 10)
- PTMA (prothymosin alpha)
- PTPRF (protein tyrosine phosphatase receptor type F)
- PWP1 (PWP1 homolog, endonuclein)
- RAD50 (RAD50 double strand break repair protein)
- RAD51C (RAD51 paralog C)
- RBMS1 (RNA binding motif single stranded interacting protein 1)
- REG1CP (regenerating family member 1 gamma, pseudogene)
- RER1 (retention in endoplasmic reticulum sorting receptor 1)
- RNGTT (RNA guanylyltransferase and 5'-phosphatase)
- RPL13 (ribosomal protein L13)
- RPL23AP32 (ribosomal protein L23a pseudogene 32)
- SERPINA6 (serpin family A member 6)
- SERPINB2 (serpin family B member 2)
- SNX13 (sorting nexin 13)
- SPATA2 (spermatogenesis associated 2)
- SQOR (sulfide quinone oxidoreductase)
- SULT1E1 (sulfotransferase family 1E member 1)
- SYK (spleen associated tyrosine kinase)
- TCP10L3 (t-complex 10 like 3 (pseudogene))
- TRAM2 (translocation associated membrane protein 2)
- UBQLN2 (ubiquilin 2)
- USP29 (ubiquitin specific peptidase 29)
- UTP14A (UTP14A small subunit processome component)
- XPO7 (exportin 7)
- ZNF174 (zinc finger protein 174)
- ZNF492 (zinc finger protein 492)
- ZNF821 (zinc finger protein 821)
- ZNF83 (zinc finger protein 83)
- ZNF91 (zinc finger protein 91)
- ZWINT (ZW10 interacting kinetochore protein)

Down-regulated or lower (190):
ABCA2, ABCG1, ACAT1, ACKR1, ACTB, ADAM2, ADO, AFM, AICDA, AJAP1, AKT3, ALDH8A1, ALG6, ALOX5, ANGPT1, AOX1, AP3D1, APOC4, APRT, ARHGAP11A, ARHGAP22, ARHGAP33, ARMC9, ARPP19, ASAP3,
ASF1A, ASPH, ATP7A, ATRAID, BBLN, BCAT2, BCLAF1, BGN, BLNK, BLOC1S1, BLVRA, BNC2, BNIP3L, BUB1, C9, CACNB1, CADM4, CALHM2, CALM3, CCDC144A, CCDC25, CCKAR, CCL5, CCN2, CCT8L2,
CCZ1, CD28, CD4, CD44, CD7, CDK13, CDKL3, CEACAM5, CENPC, CEP135, CEP97, CHD3, CHN2, CHTOP, CLASP2, CLDN18, CLEC4M, CLEC7A, CLN3, CLTB, CLXN, CPSF1, CREB1, CREBL2, CROCC,
CROCCP3, CRY1, CRYBB1, CSF2RA, CSNK2A1, CSPG4, CTNNA1, CTSH, CUL1, CUL4B, CYLD, CYP2W1, CYP4B1, DAXX, DBP, DCAF6, DCC, DCK, DCUN1D4, DDX3X, DIAPH2-AS1, DIO3, DNAH3, DNAJC22, DOCK6,
DOCK9, DYNC2LI1, EGFR, EHMT1, EIF3M, EIF5A, ELF4, EML3, ENTPD2, ETHE1, EVA1B, FAM135A, FASTKD2, FXR2, GABPB1-IT1, GABRR2, GALR3, GAS2L1, GET1, GFI1, GGA1, GJA8, GNG11, GNL3L, GPR65,
GRID2, GRN, GUSBP11, GZMK, HEBP1, HESX1, HMGCS1, HNRNPH2, ID4, IDH2, IFNA21, IFT122, IFT74, IL27RA, IL6, JMJD6, JUN, KDELR2, KIAA0509, LRFN4, LYRM1, MAPKAPK2, MNAT1, MRPL12, MUC1,
MYO10, NOLC1, NUP133, NUS1P3, OXSM, PECR, PIK3C2B, PIK3R4, PLS1, PMM2, PPIA, PRDX6, PRR5, PXN, RADX, RAI14, RBM15B, RECK, RNH1, SKIC2, SLC25A14, SLC75A1, SLF2, SNCA, SNHG20,
SPP1, STIMATE, STXBP2, SUGCT, THAP11, TIMCC, TIMELESS, TMED10, TMEM109, TOP2A, TP53BP1, TRIM2, TWF2, UTP25, ZDHHC6
